Gene set: ILK
Species: Homo sapiens
Database: Harmonizome dataset LINCS L1000 CMAP CRISPR Knockout Consensus Signatures
Description: integrin-linked kinase. This gene encodes a protein with a kinase-like domain and four ankyrin-like repeats. The encoded protein associates at the cell membrane with the cytoplasmic domain of beta integrins, where it regulates integrin-mediated signal transduction. Activity of this protein is important in the epithelial to mesenchymal transition, and over-expression of this gene is implicated in tumor growth and metastasis. Alternative splicing results in multiple transcript variants. [provided by RefSeq, Jun 2013] (NCBI Entrez Gene Database, 3611)
Link: https://ncbi.nlm.nih.gov/gene/3611
Set type: gene perturbation
Association: gene-gene associations by differential expression of gene A following perturbation of gene B
Measurement: gene expression by L1000 assay

Increased expression (249):
S100A8, TBC1D31, G0S2, AKAP12, MGP, APOD, S100A9, TPPP3, KRT14, CSTA, CXCL12, BGN, BHLHE41, TGFA, ALDH1A3, CYP1B1, SDC1, HOXC6, LYZ, SRPX, FABP4, KRT15, NTRK2, SERPINE2, COL14A1,
SERPINB5, MT1X, INAVA, RRBP1, IGFBP5, KLF5, NDRG1, TCN1, TECR, PLBD1, CSGALNACT1, CILP, COL16A1, CYBA, GATM, COMP, RRAGD, IGFBP6, IGLL1, SCPEP1, CLCA2, DEPTOR, PTGIS, RNF167, PTPRN2,
S100P, PCDH9, MAF, ITGB4, KRT6A, KRT7, PTGER4, UCP2, OPHN1, PLXND1, KAZN, ANK2, KRT6B, PAN2, CFD, NOTCH1, CHI3L1, KLF2, ZIC1, EEF1D, CXCL1, MAGED1, VWF, KCTD12, DGLUCY,
MUC5AC, KCNJ15, CCND3, MYL6B, ST6GALNAC2, TP63, GABRP, GOLGA8H, BBX, ENG, RAB40B, MAN1C1, PKIA, MKNK1, NTS, PUF60, CA2, ABCA8, ALDH1A1, ACKR3, COL9A3, CFH, TSPYL5, CCN2, FBLN2,
CCL19, FA2H, ZFPM2, CRABP2, POU4F1, MZB1, TLE4, SFRP1, HBEGF, CYP26B1, C7, AZGP1, LAMP3, LTBP2, CCP110, GSDMB, ISYNA1, PRKCSH, SCD5, TSPO, SOX10, NOTCH3, DCN, LIMK2, JAG2,
AKR1C2, ZNF274, HNRNPA0, FBXW12, AKR1B10, ANGPTL4, CCN3, CRABP1, TIAM1, FXYD5, CALML3, SSBP2, NUCKS1, HCLS1, ALDH3A1, H1-10, GPX3, TMEM45A, BMP6, MUC13, TNFSF13, CYP27B1, IPO13, ADGRG2, CYP4F3,
ALOX15B, CD14, AUTS2, INHBA, KLK11, CD38, GPSM2, HMGA1, ABCA2, MUC2, CRTAC1, SLC38A1, PDGFRA, SIX2, MT1H, BMP4, NEAT1, ZSCAN18, S100A6, TRIM29, FBXW7, FCGBP, RPS4Y1, EFEMP1, CD74,
PBX3, AEBP1, BTG1, SPRR1B, TFF3, CDCA4, GPX2, SFRP4, WLS, TM9SF3, AOX1, DDR2, LAMP1, PEBP1, KRT5, RCAN2, ACTA2, COXFA4L2, CXCL8, JUP, EMP2, PRTN3, PKP4, TIMM9, SIRPA,
ZMIZ1, FAM171A1, LCN2, FOXC1, KRT23, NRCAM, GABARAPL1, DPEP1, LGALS3BP, TRIM8, LYPD3, PLTP, ATP2A3, ABHD2, MIA, OAT, INPP4B, CEP15, FKBP2, GRN, POU2AF1, RNASE1, FUS, MCM7, CANT1,
ATP5MC2, MX1, THBS4, MMP1, GCA, PHLDB1, GALC, RARRES1, KIAA0930, ZHX2, AZU1, ADAMTS1, TNXB, PROCR, MEOX1, UGT8, DRC9, SLC18A1, F13A1, ADGRG1, EPHB4, NGFR, CDK5RAP3, RNF128

Decreased expression (250):
ILK, TMEM158, MICAL2, COL4A5, TCIM, RAMP1, HACD1, HSPB8, OLFM1, APOA2, CALD1, FLNA, HSD17B6, AHSG, BAG2, SLC39A6, APOB, MEIS1, CST1, MSX1, FOLR1, CGA, CES1, CHKB, MMP11,
DUSP2, UBE2E1, CXADR, CORO1C, ESR1, APOC3, IGF2BP3, KRT18, CNN1, CADM1, IL32, PAEP, PGC, BTG3, CLU, CHN1, GGCX, FGG, BEX3, AGT, CXCL13, TPST2, AK4, DENND2D, PSMA6,
CGRRF1, GDE1, COL4A2, GREB1, WDR1, ANKS1B, SERPIND1, CREM, SCGB2A1, ANXA2, NRGN, DIO2, PPP1CB, SLC24A3, ALB, TTR, CPB2, SLC30A1, ISG15, TGM2, TIGAR, PEA15, RBX1, KCNMB1, ANXA5,
CKS2, TMEM126B, COMMD10, BCHE, DNAJC12, GLIPR1, ATP5F1C, AMACR, SLC1A3, ATP2B4, PCSK6, WFDC1, KCNMA1, SFTPD, ORM1, ALDH1A2, OLR1, ODC1, HPGD, APOH, CNN3, CDH2, SDC2, NPTXR, ANXA6,
SLC16A1, RALB, AP1S2, STXBP6, MPZL2, ABCG2, ACP3, ZYX, SHROOM2, RCHY1, AMBP, TIMM8B, BASP1, PDLIM7, DCHS1, EPAS1, SORD, EVL, MMD, KCNE4, RUBCNL, ACTN1, C4BPA, SYT1, NNMT,
MRPL17, ALDH1B1, CNR1, PARVA, WT1, TAGLN2, ARL6IP5, CYP4B1, RGS4, PIK3C2A, PALLD, RBM7, PDCD10, ABHD4, NREP, GLUD2, GATA2, PAGE4, CAMK2N1, PTTG1IP, DUSP3, CREB3, UEVLD, AKAP7, MIR22HG,
NPTX1, FABP1, TPM4, APOA1, OSBPL11, UNC13B, CHMP5, TMPRSS2, FOXF1, DLG5, CCK, MAPK1, VTN, FMO5, MEX3D, WFDC2, LGALS3, FNBP1, ELL2, FILIP1L, LAMC1, MAOB, L1CAM, REL, VCL,
SPTSSA, HIC2, SEC23A, NPTN, CST2, CRYZL1, AQP4, KRT8, KLF10, ITIH2, CD2, PSMA1, CST4, COL5A2, CXCL10, FGB, RRAS2, TSC22D1, PLA2G5, TNS1, SERPINC1, PPP2CB, COL10A1, LPP, MYT1L,
REPS2, TBX3, ARPC5, DENND5A, NEK7, CPM, LBH, CAVIN1, HEPH, ENSA, NUDT11, GBP2, CD52, AFP, RRAS, ME2, ABCC4, PTGER3, FASTKD3, TIMM17A, COX7B, H2BC12, PPP1CA, MXI1, GJC1,
DMD, TSPAN6, PBK, RAP2C, PSMC3, SERPINB8, OLFML3, CHRNA9, PNO1, SPINK1, ITGAV, PPP1R12A, ADI1, FERMT2, ATP2C1, ITGA5, GABARAPL2, SLC2A3, GSTO1, NGRN, HNMT, CTNNAL1, CNIH4, PNMA1, GLRX3
